Organism: Homo sapiens
Source: Harmonizome dataset CMAP Signatures of Differentially Expressed Genes for Small Molecules
Set type: small molecule perturbation
Association: gene-small molecule associations by differential expression of gene following small molecule perturbation
Measurement: gene expression by microarray

Increased expression (99):
- ABHD3 (abhydrolase domain containing 3, phospholipase)
- ACADSB (acyl-CoA dehydrogenase short/branched chain)
- AGAP2 (ArfGAP with GTPase domain, ankyrin repeat and PH domain 2)
- ANXA1 (annexin A1)
- ANXA6 (annexin A6)
- ARHGAP26 (Rho GTPase activating protein 26)
- ARNT (aryl hydrocarbon receptor nuclear translocator)
- BAG3 (BAG cochaperone 3)
- BLTP1 (bridge-like lipid transfer protein family member 1)
- BLZF1 (basic leucine zipper nuclear factor 1)
- BTRC (beta-transducin repeat containing E3 ubiquitin protein ligase)
- CACYBP (calcyclin binding protein)
- CAP2 (cyclase associated actin cytoskeleton regulatory protein 2)
- CASP1 (caspase 1)
- CASP4 (caspase 4)
- CASP7 (caspase 7)
- CCNG2 (cyclin G2)
- CCT6A (chaperonin containing TCP1 subunit 6A)
- CD163 (CD163 molecule)
- CDKN1C (cyclin dependent kinase inhibitor 1C)
- CHORDC1 (cysteine and histidine rich domain containing 1)
- CLK1 (CDC like kinase 1)
- COL4A2 (collagen type IV alpha 2 chain)
- CREM (cAMP responsive element modulator)
- CRYZ (crystallin zeta)
- CTNNBIP1 (catenin beta interacting protein 1)
- CYP3A5 (cytochrome P450 family 3 subfamily A member 5)
- DCAF17 (DDB1 and CUL4 associated factor 17)
- DGKG (diacylglycerol kinase gamma)
- DNAJA1 (DnaJ heat shock protein family (Hsp40) member A1)
- DNAJB1 (DnaJ heat shock protein family (Hsp40) member B1)
- DNAJB4 (DnaJ heat shock protein family (Hsp40) member B4)
- DNMT3A (DNA methyltransferase 3 alpha)
- EED (embryonic ectoderm development)
- ENGASE (endo-beta-N-acetylglucosaminidase)
- FAM13A (family with sequence similarity 13 member A)
- FAS (Fas cell surface death receptor)
- FCGR2A (Fc gamma receptor IIa)
- FGF6 (fibroblast growth factor 6)
- FGFR1 (fibroblast growth factor receptor 1)
- FKBP4 (FKBP prolyl isomerase 4)
- FLRT2 (fibronectin leucine rich transmembrane protein 2)
- GAMT (guanidinoacetate N-methyltransferase)
- HERC4 (HECT and RLD domain containing E3 ubiquitin protein ligase 4)
- HIBCH (3-hydroxyisobutyryl-CoA hydrolase)
- HIKESHI (heat shock protein nuclear import factor hikeshi)
- HNRNPD (heterogeneous nuclear ribonucleoprotein D)
- HSPA2 (heat shock protein family A (Hsp70) member 2)
- HSPA4L (heat shock protein family A (Hsp70) member 4 like)
- HSPB1 (heat shock protein family B (small) member 1)
- HSPH1 (heat shock protein family H (Hsp110) member 1)
- HTATIP2 (HIV-1 Tat interactive protein 2)
- IL1R1 (interleukin 1 receptor type 1)
- IL7R (interleukin 7 receptor)
- KANSL1L (KAT8 regulatory NSL complex subunit 1 like)
- KCNK10 (potassium two pore domain channel subfamily K member 10)
- KDM4B (lysine demethylase 4B)
- KIF24 (kinesin family member 24)
- KYNU (kynureninase)
- MBNL2 (muscleblind like splicing regulator 2)
- MBOAT7 (membrane bound acylglycerophosphatidylinositol O-acyltransferase MBOAT7)
- MFAP2 (microfibril associated protein 2)
- MS4A6A (membrane spanning 4-domains A6A)
- MSRB2 (methionine sulfoxide reductase B2)
- MST1L (macrophage stimulating 1 like (pseudogene))
- MT1HL1 (metallothionein 1H like 1)
- NR4A2 (nuclear receptor subfamily 4 group A member 2)
- NR4A3 (nuclear receptor subfamily 4 group A member 3)
- NTRK2 (neurotrophic receptor tyrosine kinase 2)
- P4HA2 (prolyl 4-hydroxylase subunit alpha 2)
- PAX5 (paired box 5)
- PCBD1 (pterin-4 alpha-carbinolamine dehydratase 1)
- PDE4B (phosphodiesterase 4B)
- PDE4DIP (phosphodiesterase 4D interacting protein)
- PEX11A (peroxisomal biogenesis factor 11 alpha)
- PHACTR1 (phosphatase and actin regulator 1)
- PIR (pirin)
- PKD2L2 (polycystin 2 like 2, transient receptor potential cation channel)
- PLOD1 (procollagen-lysine,2-oxoglutarate 5-dioxygenase 1)
- PPID (peptidylprolyl isomerase D)
- PRKACB (protein kinase cAMP-activated catalytic subunit beta)
- RRP12 (ribosomal RNA processing 12 homolog)
- RTEL1 (regulator of telomere elongation helicase 1)
- SAG (S-antigen visual arrestin)
- SERPINH1 (serpin family H member 1)
- SLC5A3 (solute carrier family 5 member 3)
- SNAP23 (synaptosome associated protein 23)
- SPAG5 (sperm associated antigen 5)
- SPATS2L (spermatogenesis associated serine rich 2 like)
- SPR (sepiapterin reductase)
- SPTLC2 (serine palmitoyltransferase long chain base subunit 2)
- ST13 (ST13 Hsp70 interacting protein)
- STIP1 (stress induced phosphoprotein 1)
- STON1 (stonin 1)
- THBS1 (thrombospondin 1)
- TM2D1 (TM2 domain containing 1)
- TPM1 (tropomyosin 1)
- WAPL (WAPL cohesin release factor)
- ZBTB38 (zinc finger and BTB domain containing 38)

Decreased expression (97):
TRIB3, RRP9, ST8SIA5, AEN, RIN1, ZNF324, C11orf68, ENAH, FRMD1, NT5DC3, FOSL1, ALPK1, PYCR3, DYRK3, COA4, RPUSD2, RAC3, TSEN2, LRRK1, CYP1B1, OAS3, MTA2, BATF3, LRP2, XRCC2,
RRS1, FAM86B1, TRAF1, METTL8, METTL1, PDZD7, PRDM13, C22orf46P, RCL1, TMEM267, MOGS, PDK1, HYAL3, FOXRED2, SETD6, MYC, IGLL3P, DCAF16, GINS4, SLC16A6, UBE2G2, SLC16A7, CATSPERZ, RSAD1, KLRG1,
GPRIN2, TEP1, RTL8A, SLC1A5, H1-6, FSTL3, NR1D2, HIRA, ENDOG, TWNK, SLC15A3, COLQ, SLC27A5, CHST12, DLEU1, AGT, POLL, CD1D, CHAC1, MAPK12, LRCH1, SLC7A2, EEF2KMT, CCDC86, SLC39A14,
TCTA, RFXAP, KIF21B, PFN2, ADRB2, PRAMEF11, PRELID3A, RPP25, RGS16, LOC202181, POLR1G, CCDC88C, ZCWPW1, SLC66A1, FAM131A, AMDHD2, RNF125, GSTA4, ARRB1, TXLNG, GSDME, TNF

Set: tanespimycin-6177
